# CPC017 MCF7 24H-diclofenac sodium-10.0

Organism: Homo sapiens
Source: Enrichr library LINCS L1000 Chem Pert
Set type: genes differentially expressed after treatment with a drug or compound
Resource: https://clue.io/

Up-regulated or higher (20):
- BRD3OS (BRD3 opposite strand)
- CEBPD (CCAAT enhancer binding protein delta)
- ERBB3 (erb-b2 receptor tyrosine kinase 3)
- FZD1 (frizzled class receptor 1)
- INF2 (inverted formin 2)
- ING1 (inhibitor of growth family member 1)
- KCNK5 (potassium two pore domain channel subfamily K member 5)
- MAP2K2 (mitogen-activated protein kinase kinase 2)
- MEIS3P1 (Meis homeobox 3 pseudogene 1)
- MTMR7 (myotubularin related protein 7)
- NBR1 (NBR1 autophagy cargo receptor)
- NCR3 (natural cytotoxicity triggering receptor 3)
- NR4A3 (nuclear receptor subfamily 4 group A member 3)
- PPID (peptidylprolyl isomerase D)
- PPP2R5D (protein phosphatase 2 regulatory subunit B'delta)
- PRAF2 (PRA1 domain family member 2)
- PTPN13 (protein tyrosine phosphatase non-receptor type 13)
- RASGRF1 (Ras protein specific guanine nucleotide releasing factor 1)
- ZNF821 (zinc finger protein 821)
- ZNF83 (zinc finger protein 83)

Down-regulated or lower (10):
- KCNJ12 (potassium inwardly rectifying channel subfamily J member 12)
- AGL (amylo-alpha-1,6-glucosidase and 4-alpha-glucanotransferase)
- APOF (apolipoprotein F)
- HBB (hemoglobin subunit beta)
- CASKIN2 (CASK interacting protein 2)
- CCL5 (C-C motif chemokine ligand 5)
- EHMT1 (euchromatic histone lysine methyltransferase 1)
- HCG4B (HLA complex group 4B)
- ASIC2 (acid sensing ion channel subunit 2)
- CAMKK2 (calcium/calmodulin dependent protein kinase kinase 2)
